Organism: Homo sapiens
Source: Enrichr library RummaGEO DrugPerturbations 2025
Set type: genes differentially expressed after treatment with a drug or compound
Resource: https://rummageo.com/

Up-regulated or higher (1401):
AARS1, AATF, ABCA1, ABCD3, ABCG2, ABHD4, ACAA2, ACTR3, ACVR1, ACVR1C, ADAM23, ADAMTS19, ADAR, ADAT1, ADD2, ADGRG5, ADI1, AFF2, AFF3, AFG3L2, AGA, AGAP1, AGXT, AHCTF1, AIG1,
AKAP8, AKAP8L, AKIRIN1, AKIRIN2, AKT3, ALDH1B1, ALPK2, ALPK3, AMACR, AMDHD1, AMOTL1, ANAPC11, ANGEL2, ANGPTL3, ANKRD18A, ANKRD18B, ANKRD50, ANKRD65, ANKS1B, ANO10, ANO8, ANP32E, AOC2, AP1M1, AP2B1,
AP3S1, AP5B1, AP5Z1, APBA1, APLP2, APRT, APTX, ARF1, ARF3, ARF6, ARFGEF3, ARHGAP23, ARHGAP30, ARHGAP31, ARHGAP32, ARHGAP44, ARHGAP5, ARHGEF12, ARHGEF39, ARID5A, ARL11, ARL17B, ARL3, ARL4D, ARL5A,
ARL6IP1, ARL8A, ARMCX4, ARPC4-TTLL3, ARPC5, ARPC5L, ARSA, ART3, ARV1, ASB1, ASB8, ASH2L, ASPH, ASPHD2, ASPNAT, ASRGL1, ASXL1, ATF3, ATF7IP2, ATG12, ATL3, ATP10B, ATP10D, ATP1A4, ATP1B1,
ATP2B4, ATP5MC3, ATP5MG, ATP5PD, ATP5PO, ATP6V0A2, ATP6V0C, ATP6V0E1, ATP6V1D, ATP9A, ATPSCKMT, B3GALT4, B3GLCT, B4GALNT3, BAG1, BAIAP2L1, BAMBI, BARD1, BARHL2, BATF, BATF3, BAZ1A, BBS10, BCAT1, BCL11B,
BEND4, BEX3, BFSP2, BHLHE22, BHLHE40, BIRC5, BKGD, BLVRB, BMAL1, BOLA2-SMG1P6, BORCS5, BPNT2, BRD4, BRMS1L, BSG, BTG1, BTG3, BZW1, BZW2, C18orf32, C18orf54, C19orf25, C1orf35, C1orf74, C1QTNF3,
C21orf58, C2CD4D, C2CD5, C2orf69, C3orf70, C3orf80, C5orf22, CA2, CACNB1, CACYBP, CADM1, CALM1, CALR, CAMSAP2, CANT1, CANX, CAPN2, CARMIL1, CASC3, CASK, CASP8, CAV1, CAVIN3, CCDC102A, CCDC102B,
CCDC152, CCDC7, CCDC91, CCL5, CCNDBP1, CCR1, CCR2, CCR5, CCR7, CCT3, CD160, CD2, CD27, CD274, CD2BP2, CD58, CD59, CD74, CD81, CDA, CDC73, CDCA7L, CDK11B, CDK6, CDKN2A,
CDKN2B, CDV3, CDX2, CEBPA, CEBPD, CEND1, CENPL, CEP15, CERKL, CERS6, CETN3, CFAP57, CFL2, CFLAR, CHCHD10, CHCHD7, CHD3, CHDH, CHEK2, CHMP4B, CHMP5, CHST12, CHSY3, CIAPIN1, CIDEB,
CIRBP, CISD2, CISD3, CLDN14, CLTA, CLTC, CLU, CMTR2, CNDP2, CNIH4, CNKSR1, CNTD1, CNTN1, CNTNAP3B, COA3, COBLL1, COG1, COL5A1, COMMD3-BMI1, COPA, COPS6, COQ10B, COX11, COX18, COX19,
COX5B, COX7C, COXFA4, CPLX1, CPNE4, CPPED1, CPQ, CPSF2, CPT2, CPVL, CRABP1, CRACDL, CRAT, CREB1, CREB3L3, CRIM1, CRISPLD1, CSAG1, CSNK1E, CST3, CT45A5, CT45A8, CTAG2, CTAGE1, CTBP2,
CTNNA1, CTNNA2, CTNNAL1, CTNNBIP1, CTPS1, CTSB, CTSC, CTSZ, CTTN, CTXN3, CUEDC2, CXCL10, CXCL11, CXCL9, CXCR3, CXXC4, CYBC1, CYCS, CYFIP1, CYP19A1, CYP1B1, CYP4V2, CYRIA, CZIB, DBI,
DBN1, DBNL, DCAF11, DCAF13, DCAF4L1, DCAF5, DCAF6, DCAF8, DCBLD2, DCLK1, DCTN4, DDA1, DDR2, DDX3Y, DDX49, DDX52, DDX59, DEDD, DEF8, DENND2D, DESI2, DGAT2, DGKH, DGKQ, DHRS4,
DHX8, DIDO1, DIMT1, DLGAP3, DMAC2L, DMRT2, DNAH11, DNAH7, DNAH8, DNAJA4, DNAJC10, DNAJC15, DNAJC5, DNAJC6, DNASE2, DNM3, DOCK5, DOK1, DOK5, DPAGT1, DPEP2, DPP4, DPYSL5, DRAM1, DRC9,
DSPP, DTHD1, DTL, DUS1L, DUSP8, DZIP1, DZIP1L, EDARADD, EED, EEF1B2, EEF2KMT, EFHD2, EFNA1, EHD3, EHHADH, EI24, EIF1, EIF1AY, EIF2B1, EIF3B, EIF5, ELAC2, ELAPOR2, ELAVL3, ELF4,
ELK4, ELOB, ELOVL4, EMG1, ENAM, ENGASE, ENY2, EOGT, EOMES, EPHB1, EPRS1, ERAP1, ERC2, ERCC8, ERLIN2, ERO1B, ESD, ETFB, ETNK1, EVC2, EXO1, EXOC8, EXOSC3, FABP5, FAF2,
FAM107B, FAM167A, FAM171B, FAM177A1, FAM184A, FAM3C, FARS2, FASTKD1, FASTKD2, FAXC, FBP1, FBXL17, FBXO2, FBXO28, FBXO3, FBXO32, FBXO44, FCRLB, FDX1, FDXR, FERMT1, FGF9, FGFR1, FGR, FICD,
FJX1, FKBP3, FKBP4, FLAD1, FLVCR1, FOXB1, FOXC1, FOXE1, FOXO1, FRMD6, FRMD8, FRZB, FSAF1, FTCDNL1, FTH1, FTL, FUT7, FUZ, FZD8, G3BP1, G3BP2, GAA, GABRQ, GADD45GIP1, GAGE1,
GAGE12F, GALM, GALNT1, GALNT10, GAMT, GAP43, GAREM1, GAS1, GDF5, GFOD1, GFRA2, GGA2, GGCX, GGNBP2, GINS3, GLB1L3, GLIPR1L1, GLP1R, GLRX2, GLS2, GLT1D1, GNA11, GNA12, GNL2, GNPAT,
GNPTG, GOLT1B, GORAB, GORASP2, GOSR2, GPAT3, GPATCH2, GPD2, GPER1, GPHRA, GPR161, GPR25, GPR37L1, GPR55, GPR88, GPRIN3, GPS1, GPT2, GRB14, GRB2, GRM4, GRWD1, GSR, GSTM1, GSTM5,
GSTP1, GTF3C6, GTSF1L, GZMH, H2BC1, H2BC14, H4C15, HACD4, HDGF, HDGFL3, HDIP1, HDLBP, HDX, HEATR3, HEATR5A, HEBP2, HERC5, HEY1, HEY2, HHEX, HIBCH, HIGD1A, HIPK2, HLA-A, HLA-DMA,
HLA-DMB, HLA-DOA, HLA-DPA1, HLA-DQA1, HLA-DQB2, HLA-DRA, HLA-DRB1, HLA-DRB3, HLA-E, HLF, HLX, HMGA1, HMGN5, HMGXB4, HNF4G, HNRNPAB, HNRNPD, HNRNPH1, HNRNPU, HOMER2, HOXB2, HOXB3, HOXB4, HOXB5, HOXB6,
HOXB7, HOXC10, HOXC6, HOXC8, HOXC9, HOXD10, HOXD11, HPDL, HPSE, HRAS, HS6ST2, HSBP1L1, HSD17B4, HSP90AA1, HSPE1, HTATIP2, HYI, ICAM1, IDH3A, IER3IP1, IFNLR1, IFT25, IGF2BP2, IGFBP3, IGFBP7,
IGLL5, IKZF1, IL21R, IL2RA, IL2RB, ILDR2, IMP4, IMPA1, IMPACT, INAVA, INHBA, INKA2, IPO11, IPO5, IPO9, IQCB1, IRAK4, IRF2BP2, IRF3, IRF4, ISG20, ISG20L2, ISOC1, IST1, ITGA2,
ITGA4, ITGAV, ITGB1, ITIH4, ITM2C, ITPR1, ITPRIPL2, JADE3, JAKMIP2, JAM2, JAM3, JDP2, JHY, JMJD4, JMJD8, JPT1, JPT2, JTB, JUN, KANSL1, KBTBD11, KCTD12, KCTD15, KCTD3, KDM5D,
KDSR, KGD4, KHDC4, KHSRP, KIF21A, KIF3B, KIF5C, KIF7, KLF5, KLF7, KLHL20, KLHL42, KLHL9, KLRG1, KPNA6, KPNB1, KRTAP17-1, KSR1, LAMC1, LARGE1, LARP1, LARP6, LDHB, LDLR, LEPROT,
LGALS3, LGALS8, LGR4, LHX4, LIN9, LITAF, LMAN2, LMCD1, LMNA, LMO1, LPGAT1, LRIG3, LRP10, LRP12, LRP3, LRP8, LRR1, LRRC69, LRRCC1, LSAMP, LSM4, LTAP1, LTB4R2, LYN, LYPLA1,
LYRM9, LYSMD4, LYST, MACC1, MACIR, MAGEA1, MAGEA12, MAGEA2, MAGEA3, MAGEA6, MAGEA9, MAGEA9B, MAN2A1, MAN2B2, MAP3K20, MAPK1IP1L, MAPK6, MARCHF3, MARCHF7, MARK1, MAT2B, MBD4, MBNL1, MCL1, MDGA1,
MDK, MDM4, MED10, MED12L, MED7, MEF2A, MEF2C, MEF2D, MEIS2, METRN, METRNL, METTL13, METTL25, METTL8, MFAP3L, MFSD6, MGST3, MIA3, MIB2, MICOS10, MIDEAS, MIEN1, MIF4GD, MINAR1, MITF,
MIURF, MLLT6, MLXIPL, MMP23B, MOCS1, MOGAT1, MON2, MPC2, MPRIP, MPV17L2, MPZ, MRNIP, MRPL10, MRPL15, MRPL51, MRPS18C, MRPS21, MRPS27, MRPS7, MSL1, MT1E, MTAP, MTCL1, MTG2, MTMR9,
MTX3, MUC13, MX1, MYADM, MYCBP2, MYL9, MYO10, MYO19, MYO1E, MYO1F, MYO3B, MYO5B, MYO6, NAA30, NAGA, NAGLU, NAV2, NAXE, NCF4, NCOA1, NCR1, NDUFA2, NDUFA6, NDUFAF8, NDUFB6,
NDUFB7, NDUFB9, NDUFS2, NEBL, NECTIN3, NENF, NETO2, NEURL1, NFATC1, NFATC2, NFATC2IP, NFE2L1, NFIB, NFIL3, NFKB1, NFKBIA, NIBAN1, NKIRAS2, NKX2-6, NLE1, NLGN4Y, NME4, NME7, NMT1, NMU,
NOL6, NOL9, NOP9, NOTCH1, NPEPPS, NPLOC4, NPM1, NPPC, NPRL3, NQO1, NR1D1, NR2F1, NRDE2, NRG2, NRIP1, NRXN1, NSA2, NSF, NSG1, NSUN4, NT5DC2, NTN4, NUCKS1, NUDCD2, NUDT16L1,
NUDT17, NUDT7, NUP54, NUP62, NUP93, NXF3, NXT2, OASL, OGDH, OLIG3, OR52A5, ORMDL1, ORMDL2, OSBP2, OSBPL1A, OSBPL6, OSGEPL1, OSGIN2, OTUB1, PACSIN2, PAG1, PAGE2B, PAQR4, PARD3, PARD6G,
PARP1, PARP4, PASD1, PCDHB11, PCNT, PCYT1A, PDE3A, PDE6B, PDLIM5, PDPK1, PDZK1IP1, PEG10, PERP, PEX26, PFN2, PGAP1, PGGHG, PGP, PHF21A, PHKG2, PHLDA1, PHLDA3, PHYKPL, PI4KB, PID1,
PIGM, PIGN, PKN1, PKP4, PLAAT3, PLCG2, PLEK, PLK2, PLOD2, PLP2, PLS3, PMEPA1, PMFBP1, PMVK, PNO1, PNPO, POGK, POGZ, POLA2, POLR1F, POLR3C, POLR3G, POLR3GL, POMC, POP5,
POU3F1, POU3F2, POU3F3, POU4F1, PPFIA2, PPP1R1C, PPP2R2A, PPP2R2B, PPP2R5E, PPP4R3C, PPP4R4, PPTC7, PRDM1, PRDX5, PRELID1, PRELID3B, PRKCB, PRKCD, PRKCH, PRL, PRMT1, PROK2, PRR13, PRR15L, PRSS21,
PRUNE1, PRXL2A, PSAT1, PSMA6, PSMB4, PSMD1, PSMD11, PSMD14, PSMD2, PSME1, PSME2, PSME3, PSTPIP1, PTCD2, PTCH1, PTGR3, PTP4A2, PTPMT1, PTPN18, PTPRC, PTPRD, PTPRK, PTPRM, PTPRN2, PWP2,
PYGO1, PYROXD1, QKI, QSOX1, QTMAN, RAB20, RAB29, RAB31, RAB40B, RAB4A, RAB6B, RAB8A, RABGAP1L, RABIF, RAI14, RAP1A, RAP2C, RAPGEF5, RASSF10, RB1, RBBP5, RBIS, RBM27, RBM8A, RCOR3,
RDX, REC8, RECQL5, REEP5, RER1, RETREG1, RFFL, RFX5, RGS1, RGS10, RGS4, RGS5, RHOBTB2, RHOU, RIOK3, RMI1, RNASE1, RNASEH2C, RNF115, RNF14, RNF157, RNF213, RNF38, RNPS1, RORA,
RORB, RPF1, RPL12, RPL13A, RPL18A, RPL19, RPL21, RPL22L1, RPL23, RPL36AL, RPL38, RPL7, RPP25, RPRD1A, RPS10-NUDT3, RPS14, RPS20, RPS23, RPS26, RRAGC, RRM2B, RRP15, RRP1B, RSKR, RTCA,
RTRAF, RUNX1, RUSC1, RWDD2B, RXYLT1, S100PBP, S1PR5, SALL3, SAMD11, SAP18, SAP30L, SATB2, SAYSD1, SBNO1, SCAF1, SCAMP2, SCARB1, SCCPDH, SCD5, SCFD1, SDAD1, SDC2, SDCCAG8, SDF2, SEC11C,
SELENOP, SENP3, SEPSECS, SEPTIN10, SEPTIN11, SEPTIN5, SERPINB1, SERPINB9, SESTD1, SETBP1, SETD6, SF3B1, SF3B2, SFRP4, SFT2D2, SFTPD, SGCB, SGCE, SH2D1A, SH2D2A, SH3BGRL2, SH3RF2, SH3TC1, SHB, SHC4,
SHLD3, SHOX2, SIAH2, SIK2, SIK3, SIRT7, SIX3, SKIL, SLC12A2, SLC13A2, SLC15A4, SLC16A11, SLC16A3, SLC16A6, SLC19A1, SLC25A2, SLC25A21, SLC25A23, SLC25A3, SLC25A37, SLC25A4, SLC25A46, SLC25A6, SLC26A11, SLC28A3,
SLC2A1, SLC2A13, SLC2A4RG, SLC35B1, SLC35D1, SLC38A10, SLC39A1, SLC39A14, SLC39A6, SLC41A1, SLC41A2, SLC43A3, SLC47A1, SLC4A10, SLC6A4, SLC7A10, SLC9A7, SLIRP, SLTM, SMAD1, SMARCA4, SMARCE1, SMG5, SMIM14, SNAP47,
SNAPIN, SNF8, SNRNP25, SNRPE, SNX11, SNX19, SNX2, SNX27, SNX9, SOAT1, SOCS2, SOCS6, SORBS3, SORCS1, SORL1, SORT1, SP3, SP5, SPACA3, SPARCL1, SPART, SPATA13, SPATA3, SPATA31A6, SPATS2L,
SPOP, SPPL2A, SPRTN, SPRY1, SPRYD7, SRD5A3, SRGAP2C, SRP68, SRP72, SRRM2, SSBP4, STAB1, STARD3, STARD6, STEAP3, STK24, STOML2, STOX2, STT3A, STX11, STXBP1, STXBP4, STYX, SUB1, SUGCT,
SUGP2, SUGT1, SUMO2, SUPT20HL1, SUZ12, SYNE3, SYNGR2, SYT1, SYT12, TACC1, TAF13, TANC2, TARS1, TBKBP1, TBL1X, TBX21, TBX3, TBXAS1, TCEAL2, TCEAL9, TCF25, TCF7L2, TCOF1, TEAD1, TELO2,
TENM1, TENT4B, TENT5A, TEPSIN, TEX13D, TFAP2A, TFF3, THAP10, THBS4, THEM4, THEM5, THEMIS, TIGD2, TIMELESS, TIMM17A, TIMM21, TIMM29, TIMM8A, TIMM8B, TJP2, TKTL1, TLE1, TLX2, TM7SF2, TM7SF3,
TMCO1, TMED7-TICAM2, TMEM14A, TMEM154, TMEM163, TMEM165, TMEM167A, TMEM178B, TMEM183A, TMEM184A, TMEM185B, TMEM205, TMEM218, TMEM237, TMEM50B, TMEM68, TMEM74, TMEM94, TMEM98, TMPRSS2, TMSB4Y, TMTC1, TMTC4, TNF, TNFAIP8L2-SCNM1,
TNFRSF11A, TNFRSF19, TNIK, TNIP2, TNNC2, TNPO1, TOB1, TOE1, TOMM20, TOMM22, TOMM7, TOR1A, TOR1AIP2, TOX2, TP53BP2, TP73, TPK1, TPM3, TPMT, TPRG1, TRAF3IP3, TRAF6, TREH, TRERF1, TRIB1,
TRIM11, TRIM31, TRIM38, TRIM61, TRIO, TRMT10B, TRPS1, TSEN15, TSHZ3, TSLIG3A, TSPAN18, TSPY10, TSPY2, TSR3, TTC1, TTC12, TTF2, TTLL7, TUBA1C, TUBA3C, TUBA3D, TUBB, TUBB2A, TUBB2B, TUBB6,
TXNL1, TXNL4A, TXNL4B, U2AF1, UAP1, UBA52, UBALD2, UBAP2L, UBE2A, UBE2D3, UBE2E3, UBE2I, UBE2N, UBE2Q1, UBE2S, UBE2V1, UBTF, UBXN10, UCHL1, UCHL5, UCK2, UFC1, UNC5B, UNKL, UPF1,
UPP1, UQCRB, UQCRC2, URB1, URB2, USP13, USP2, USP21, USP22, USP25, USP36, USP40, USP46, USP9Y, UTP15, UTP25, UTP6, UTY, VAMP4, VANGL1, VASH2, VCF1, VCP, VOPP1, VPS37C,
VPS72, VWA1, WBP2, WDR26, WDR55, WDR77, WFS1, WIPF2, WNK1, WNT4, WNT6, WSB1, WWC3, XAGE1A, XPO1, XPR1, YAP1, YIPF2, YIPF5, YJU2B, YWHAQ, YY1AP1, YY2, ZBTB18, ZBTB37,
ZBTB38, ZBTB7B, ZBTB7C, ZC3H11A, ZC3H12C, ZEB2, ZFAND5, ZFAT, ZNF124, ZNF207, ZNF236, ZNF24, ZNF267, ZNF281, ZNF474, ZNF516, ZNF521, ZNF532, ZNF600, ZNF687, ZNF704, ZNF740, ZNF746, ZNF827, ZNFX1,
ZNG1E

Down-regulated or lower (1562):
STAU1, CTNNBL1, DDRGK1, PLAC1, CHMP2B, PPP2R5C, CD83, RNF144A, TMEM229B, MARCKS, CYSLTR1, ESRP2, NPPC, GSAP, ZNF426, IKZF2, RERE, PRMT9, LLGL1, MARS1, SLFN12, CTDSP1, HMGCR, BNIP3L, MAVS,
PGAM4, SERPINE2, FAM131B, MOB3A, ZNF808, SACM1L, CD1E, APOL6, GALT, RP9, HSP90AB1, WASF2, CDS2, TCF12, TNNI2, FDFT1, MSX2, LPIN2, CCND2, IRS2, DNAJC24, URM1, STRBP, AURKAIP1, NTNG2,
DUSP6, HOXA9, MXD1, MBD5, GNAQ, SREBF2, CDC34, PDE1B, TNFSF9, ZBED3, ICOSLG, OTULINL, CCNQ, GINS1, SLC7A8, PIK3R5, CLEC1B, SERP1, PPP3CB, ORAI2, HEMK1, SMG9, PSMB6, FIP1L1, EEF2K,
SKOR1, ECHDC1, PLA2G12A, KRT86, GNLY, PDCD6IP, NDUFAF5, ZNF33B, PCED1A, TMEM120B, ETS1, SIRAL2, RAI1, FOXN3, TET1, GLRX3, RAB37, COMMD7, TIAM1, CYP1A1, PIMREG, SPNS1, GLB1L, GNG2, CPNE2,
NUDC, TLE3, OGN, PTPN1, KIR2DL3, PLCL2, TMEM107, NGLY1, FAM120B, TXNIP, SEMA7A, XXYLT1, ZRANB3, TIMM22, CRLS1, CYTIP, SMAD3, BNC2, TIPE1, ISY1-RAB43, ASAP1, ETS2, GPATCH2L, AKT2, PITPNA,
MUC1, TMLHE, ZDHHC18, AAGAB, CORO1B, TAF3, ATP2C1, STX3, MEA1, VAV1, ZMYND8, HPCAL1, ATG7, C15orf61, CALY, FCGRT, SIRPG, MMP9, NDE1, CALHM6, DLEC1, DPEP3, TMOD3, RAB8B, YIF1B,
ZNF761, NEXN, ELOF1, DNAJC9, PIEZO1, RASSF2, ASF1A, MTF2, TUBB4B, GAS7, SHLD1, R3HDM1, ULK2, GLT8D1, IFNAR2, POLR2L, EDN1, ACTN1, ANKRD55, TNS4, BNIP3, BACH2, PARVB, SOX4, BCR,
GEMIN4, PCMT1, HORMAD2, ZNF723, C20orf204, ARHGEF6, CHAF1A, HMOX2, PQBP1, PPP2R3B, PTMS, SCML1, IL2RG, CLEC2D, CD52, FAM76A, TUBGCP2, ZNF736, PSMB1, PML, TBC1D5, BSPRY, FAM133B, RCSD1, MUSK,
NFRKB, CCNB2, B3GALT6, CLEC12A, E2F1, RPL3, GADD45B, CTSD, STK16, ADO, VSIR, ADAM18, ACAP1, FAM222B, SUSD1, ESYT1, AIF1, BLOC1S4, MED31, RAB27A, ELOVL6, KIAA0930, ARLN, KRT7, CDRT4,
ANKZF1, KIR2DL4, CAMKK2, NSMCE1, CRLF1, CNFN, EXPH5, SYPL1, KIR3DL2, SKA2, FAM78A, ST13, SCML4, RRM2, HIVEP2, APOC2, TBC1D16, TSGA10, NFILZ, SPMIP1, SKAP1, MBOAT2, RAB25, NKAP, RETREG2,
NREP, MCM10, FAM162A, NUDCD3, CUL7, OPTN, N4BP3, IGBP1, NANP, DNAAF9, VRK1, TRIB2, RPP21, C12orf76, ZMYND11, MKS1, CRBN, CEP41, TRIM25, CD40, SLC2A3, SCO1, RCAN3, CRYBG1, SUSD4,
F8A2, POLH, GNAI2, PRR11, GPR65, SPDYE13, ARHGAP1, SFTPA2, FXYD2, MRPS2, RIN3, USP44, NLRP1, INSIG1, ZBTB16, TPST2, TNFSF10, MMUT, ESRP1, PNKD, PAAF1, MS4A1, ADD3, RNF138, QPRT,
BTG4, FAM171A1, NDUFB8, TRIT1, MCAT, ACOT7, AGO2, NIBAN2, CNKSR3, ITGA6, ING4, MESD, CDH23, ZNF395, HCST, ZNF33A, LMBR1, RABEPK, ADORA2A, GNB1L, TTC32, PROSER2, CFP, S100Z, ANKHD1-EIF4EBP3,
AP3S2, WDR74, MARK2, SUPT3H, TRAM2, NCAPG, ARRB2, SLMAP, GMCL1, VPS28, STK10, ZNF428, POLR2I, B4GALNT1, TRAPPC9, RABL6, ALG13, C1QTNF7, UGP2, TAGAP, ENTPD1, IKZF3, LAIR1, AGAP9, RPL36A,
SSBP3, FBXO45, CTNND1, RNMT, IP6K1, EPHA1, C15orf62, MTHFD2, SLC12A5, ANKRD13A, GNG4, ATG13, FRAT1, EPSTI1, ENO1, ZNF35, CTU2, CSK, IFITM2, NT5C2, GIT2, TMEM97, ST6GALNAC5, SUCNR1, SPPL2A,
KIR2DS4, ZNF451, DNMT3B, SLC16A10, SERP2, PDHB, CHD6, TOX, NIT2, SLAMF1, MPST, SNRPB, RSU1, ZFP28, APOLD1, MFHAS1, KLF6, NPM2, PLEKHO1, FURIN, MVD, AIM2, LGALS9C, SIM1, CFAP92,
EEIG1, MGAT4A, MPLKIP, PAQR8, RPL26, AP3D1, TIMM13, ZMAT3, NEDD9, DSTN, NRROS, MRPL14, CALU, CEP85L, GBP5, SBK1, LEF1, MANSC4, CD96, PXMP2, CHPF, TMEM134, NDUFAF1, PCLAF, CAMK1D,
TESPA1, CRELD2, REPS1, UGT1A6, PLEKHG3, OBSCN, CNTROB, SLIT3, INA, MRPL48, C21orf91, SESN1, PTTG1IP, INPP4B, SEMA4D, CTDSPL, CCRL2, ACYP2, PRMT2IP, ADGRG3, ZNF22, PDE4B, IL24, UBAC1, IDE,
STYK1, ZNF470-DT, BDH1, APOL4, DGLUCY, ZKSCAN5, RNF43, LZTFL1, TCF7, ASCC1, ARRB1, IL16, MIOX, CBX2, PDE8B, PRAF2, WTAP, PDE7A, RBPJ, TAFAZZIN, RRAGD, MIMS1, CD69, MYO18A, SV2B,
NUDT5, PARVG, RICTOR, ZDHHC23, SH2B3, NUCB2, DHX40, FBL, ZGLP1, FADS2, OXNAD1, MTMR1, SPAG16, VEGFA, LCMT1, ZNF512, GMFG, JAKMIP3, MACF1, ESYT2, VAPA, PHACTR4, DHCR7, SQLE, STOM,
PRICKLE1, CD5, SLC25A26, UNC13C, ASB9, GOLGA8N, NUDT12, PRUNE2, GLOD4, PGK1, ANKRD12, SERTAD2, ABCA4, FYN, PREX1, COL6A1, UBASH3B, TUBA4A, CCR8, PEMT, CABCOCO1, TMEM43, ZNF714, NHERF1, GIMAP7,
OSBPL2, KIAA2013, KISS1R, SGK1, NONO, DOK7, PXK, GYG1, DNAJC5, PEAK1, STS, SH3GL1, TAF9, GARNL3, FLNB, MAGED1, SDK2, LPAR6, PTER, SCAMP1, PTPN7, EZR, FAM168A, SH3PXD2A, LOC102724023,
EVI2A, SP6, WDR33, GEMIN7, EIF5AL1, GATB, PDGFC, RAB7A, GRAP2, UBE2J1, SPINT2, STX17, CXCR1, NOL4L, NINJ2, S100A4, PIKFYVE, S100A9, NFE2, RCAN2, PKN2, QSOX2, C17orf100, CKAP2L, MAD2L2,
SIRT4, FASN, TFDP2, RHPN1, TSPAN32, DYRK3, NDUFAF6, RCBTB2, SLFN5, EVPL, FRAT2, CGREF1, SLC25A23, MAP7, PARP9, PPP2R2D, BBIP1, TRAPPC5, LCK, LIN28B, ABLIM1, RFX2, TXNDC17, COMT, GDI2,
SLPI, ERI2, SLC46A1, UBXN7, ACSM6, CMIP, POC1A, HUNK, HNRNPF, DGKE, TIRAP, LDLRAD4, TMEM225B, GNPDA1, CHSY1, POU2F2, SPTBN1, USH1C, ZRSR2, GZMA, CDC42EP4, METTL16, MAP3K6, MOGAT3, IER5,
TTC29, CMSS1, MRM3, RNF24, PSMC4, RPS6KA5, TRIM32, MEAK7, PSEN1, CD6, PWWP2B, ESPN, BCKDHA, BCL2L1, CLEC12B, SUSD3, SFXN2, CUX1, ACY3, ANKS6, BRK1, PLD3, EVL, POLDIP2, LAIR2,
RPL37A, HEG1, TMEM86A, AP1B1, SEC11A, RPS4X, ZYX, NCAPH2, VPS37B, RRM1, HHIP, ZDHHC3, RNF114, PAF1, APOBEC3C, ETV1, TKT, PPP1R1B, SPATA17, P4HA2, TOP1MT, CLNS1A, TBCA, OSBPL3, CARHSP1,
IQSEC3, NKX6-2, NSUN6, TFEC, RAB36, ABRAXAS2, BLM, BBS2, TSPAN3, ABCA12, ORC4, PHF19, GIMAP5, H2BC21, WEE1, KIN, PDGFRL, LRRC61, HACD1, PAFAH1B1, ARHGAP15, VPS53, PPP1R9B, PRKAR1A, VPS26A,
MVK, TSPAN2, LRATD2, DNPEP, AP1S2, AHI1, XRN2, CEACAM4, SGSM3, FOXP3, KHK, SSBP2, APOL2, TRIB3, JMJD1C, GTF2IRD2B, TSPAN4, DNPH1, CSTPP1, USP53, KCNN4, AACS, PACS2, TTLL3, PTPN12,
PLCG1, BRD3OS, JOSD1, SKI, RAP1B, RGS16, PHF20, GPR183, PTGS1, RPAIN, VMA12, DEGS2, MKI67, CHRNA6, FMC1-LUC7L2, BUB3, AP2A2, SELPLG, CLCN3, GPBP1L1, CNBP, THY1, ANXA6, SMIM24, TTLL10,
CYB5B, CDT1, P2RY10, OVOL2, RIMKLA, IFT38, SAR1A, L1CAM, PRPS1L1, RALGAPA2, STX8, CISD1, DNAJC8, PRKCE, SEC23B, INVS, SOAT2, AMH, ECHS1, LHX2, XCL1, SNRPN, HEXA, XRCC5, MAN1B1,
CHST11, CDC50B, GATA3, C2orf15, GNA13, JAK3, ATP11B, HILPDA, SLC5A10, TESMIN, GTF2I, CACUL1, TMEM131L, ACSS1, BCL3, TRIM27, AGBL5, PLCXD2, DPCD, HS3ST3A1, GABARAP, TMEM123, ITPK1, AP2A1, ATIC,
NPIPB11, EXT2, CORO2A, JMY, RPL9, GPR68, CABIN1, KDF1, FYTTD1, MBTPS1, ACTG1, ATP8A2, TBC1D9, SH3BP5, VDAC2, CXorf65, KIR2DL5B, COMMD9, STK32C, RPL27A, RBBP7, FGF20, S100A14, TBC1D1, LSR,
FARSB, GOLGA8M, IL10RA, CD40LG, ACBD7, NFATC3, APOBEC3F, NFATC4, SH3GLB2, HMGN2, KCNT1, TNFAIP6, TMX4, XPO5, RHEB, CNTLN, RASGEF1A, SCG2, NCR2, ID2, GRID1, TRDMT1, HMGN3, MSMO1, TTC9,
ZBED2, STK17A, COLEC11, OR2A7, PRG2, CSNK1G2, RMND5A, SAMHD1, FCER1G, ITGB2, FXYD5, RC3H2, MARCHF9, RFTN1, KLRB1, USP4, LACTB, SHQ1, PCDHGA7, BANK1, RTL10, PHYH, ATXN7L3B, PARL, SHPK,
GLUL, DDB2, SHROOM3, GALNT2, PSKH1, DUSP10, ALAS1, ANAPC16, GNA15, TTC16, TMEM18, HIC1, WDR59, KCNA6, WDR27, IVNS1ABP, ZNF880, MSI2, HSDL1, GVQW3, YEATS4, MICU3, CSTF3, ZNF431, BDH2,
CDHR1, MPP2, P4HA1, GPRASP1, PAPSS2, MMP1, ALG2, ALG3, PDIA6, NOAZFP, FHL2, SLC25A11, MRPL30, MKNK2, UBA2, FAM110A, ALDH5A1, CENPW, CHCHD1, ALOX12, RTN2, TBL1XR1, ANKRD36, DHCR24, IGSF9B,
MNT, GRK5, SUPT4H1, PIP4K2A, CCSER2, KBTBD2, ZBED4, CCDC69, ACD, PTRHD1, APOL3, SMIM30, ZNF429, RPTOR, MAN1A2, NRN1, REG4, FN1, NINJ1, PDE3B, POLR2J, ANKFY1, CYP51A1, AK2, CRYBG2,
APEH, NSUN5, PLOD1, STMN1, CD300C, ARMCX5, CABLES1, LCOR, CIB1, NUP62CL, CALCOCO2, ZNF655, SPOCK2, ARHGAP8, WDR19, TAOK3, RANGRF, ADA2, PRSS57, BIRC3, PRKAR2A, RBFOX3, RALA, FOSL2, GAB2,
SAE1, RALY, TMC8, TAF12, C19orf47, SPINT1, LPAR5, ABI2, SP8, ELAPOR1, CETN2, SMAD5, NAA16, FNIP2, PDCL, FAF1, TMED4, CCM2, ARFIP1, CFAP52, ANKEF1, RLN1, CKAP5, USP6NL, PGLYRP4,
MXD4, PIN4, ITGA1, FABP6, CYLD, PROSER3, NGRN, NFIA, PDE12, CAMSAP1, SUV39H2, IFI16, HDAC4, SAPCD2, MICU1, TMOD1, CARD8, CARD16, ZNF510, NAA20, DNAJC1, EIF4EBP2, ZNF853, TATDN2, PDPK1,
ZER1, CCDC127, RIPOR3, POLR1D, KIR3DS1, SMC1B, MMAB, SLC9A2, PI4K2A, FKBP1A, HIF1AN, PDZD11, ATXN7L1, ABCB1, KIR2DS5, ATP6V1G1, TWNK, AKAP7, PELP1, CD244, HOXA13, RAB6A, RPL35A, YME1L1, NACA,
ZNF701, ZBTB20, NBDY, ARHGDIB, SNX5, DCBLD1, NUDT4, ICOS, CDKN1C, RXRA, MAP2K6, CREB3L2, PVR, CD3D, ZNF629, NAMPT, TARP, TCTN1, KRT81, MREG, ITK, GRK6, PHGDH, ACTG2, JARID2,
MRPS26, TMEM250, CNOT9, PDRG1, TCAF2, ZDHHC7, FRG1, FGD5, IGFBP2, DYNC2I1, DDX50, SLC35G3, PRLR, ETHE1, NAV1, IL18BP, GPR171, HM13, C5orf34, PAX8, SOX2, PGM2L1, SRPK2, FUCA2, PDHA1,
LTBP3, MRPL17, H4C15, RBM33, SMIM10, FRY, PEX3, DDX60L, CIMIP2A, ACSF2, KIR2DS2, ALDH3A2, DUS3L, GOPC, ESF1, CCNYL1, SCD, RAB44, TUBE1, CORO1A, IL23A, COMMD5, ZNF107, NELFB, PTPN4,
GXYLT2, MEIOC, MRRF, SDHA, SMAGP, UQCC1, TAB3, PICALM, ZNF84, FERMT2, PRKD2, COA1, GTPBP6, DENND1A, PTPRA, ST6GAL1, FAM174B, EID2B, CPSF1, DPM3, EPB41L3, NSFL1C, C6orf120, TC2N, MED16,
BACE1, GEMIN8, NUP107, CTTNBP2NL, APOBEC3H, FGD4, RRAS2, PLAC8, RBMS1, CYS1, MCM6, CYTH4, ARID3A, FAT1, ST8SIA4, COL1A1, MYO1E, EEF1AKMT2, IL18R1, MGST2, KCNAB2, EXOC4, TAF6, BACE2, PCDHGA5,
H2AZ2, PFKFB3, HIP1, KMT5C, CD79B, CFAP119, SEC24B, UBASH3A, TCP11L2, APMAP, SMARCB1, UBAC2, MYB, IKZF4, RPS6, STAT5A, TNNI3, RHOH, WDR54, ERP27, CCDC146, B3GNT4, KAZN, REL, DENND11,
DNAJC30, MRPL37, TNFSF8, PDGFRB, SLCO1B1, HOXA4, BID, GPR158, MORF4L1, MYO18B, GIMAP6, PTP4A3, CYRIB, ADRB1, DLGAP4, COX15, PANK2, KCNJ18, STAP1, KCNMB1, MAGEB1, BCAS1, XYLT1, SLCO4A1, AP1S3,
JUP, CELSR3, H2AC25, TPCN2, CARD18, LRG1, HMG20B, MINDY3, TMEM181, FOXH1, IRF1, RSAD2, PSTK, RAB11FIP1, ERLN, XAF1, FAM163A, CA8, PDCD7, GBP2, ATP8B4, CLDN7, KIF20B, MARK4, INF2,
ECH1, PTGDR2, DGAT1, CXXC5, IDI1, SLX1A, MTURN, NEK6, ANKRD28, IDH2, IFITM10, EXOSC7, POLE3, VAPB, FCGBP, PHLDA2, SUPT7L, B4GALT5, ZNF749, QARS1, GLG1, TMEM63C, MDFIC, SMAD6, IFT20,
PSMF1, MB21D2, SLC40A1, PDE4D, RBM6, SYTL2, IL32, IMMP2L, SIGIRR, PXMP4, GHRL, TSPYL1, AGFG1, UBXN11, SFMBT1, DMAC1, PDPR, ACVR1B, CYB5A, MCF2L, ERFE, MRC2, SNRPC, GLB1, FZD2,
INCENP, SH3BGRL3, POLR1A, PRPF6, COIL, EFR3A, AAMDC, RPL7L1, ZSWIM7, HPCAL4, LHX1, ST3GAL1, CSNK2A2, TCEAL4, SOS1, TAC4, TFRC, UGCG, ITM2A, UQCC5, LGALS3BP, ARHGEF18, TBC1D30, CELF2, USP20,
LAMA4, FOXP1, CD38, MAP4, GYPC, DENND1C, TRAF1, CARD10, PTPRF, GPR174, VPS35L, ACKR4, RBKS, ALDOC, BRD3, CKAP4, TULP4, SLC4A5, CD82, NMT2, ZNF503, CNTNAP4, SLC25A36, ZNF493, MMP28,
RPL32, VPS4A, MACROD1, CYB5D2, JAML, CDC25B, ACSL6, CAMLG, ZNF607, AHDC1, WDR37, METAP1, IPCEF1, TASP1, TSC22D1, CDK1, ZBTB44, FBXO25, MYH10, MRPS16, ANXA2, FAM227A, LDHD, LPIN1, COL3A1,
MTCH1, AMPD3, PECR, MAPKAPK5, RSPH9, AEBP1, C12orf75, APH1B, SDR39U1, TBC1D2B, PFKP, CHID1, ZKSCAN2, STAM, STK38, TMC6, TUBA1A, TULP3, RNF10, DOCK8, ACP6, ZNF789, IKBKE, CLPP, UBE2F,
PDE4DIP, SLC35F3, HOXA11, ZNF445, SLA2, LDHA, DNTTIP1, GBP1, ARHGAP10, PALLD, FBRSL1, PYHIN1, P4HTM, ARHGAP9, LHPP, C8orf82, DNAH14, TRPC5OS, RPL15, EPCAM, TOLLIP, PPP1R8, KHDRBS3, KLHL5, MCM7,
ACCS, SLC8A2, PTPN20, DNASE1L2, RNF126, SERPINF2, MAPKAPK3, RNASEH1, ANKRD22, STRA6, KIF9, PRDX1, APBB1IP, CHRM3, TLCD3A, DEXI, MRPS23, HEYL, AK1, VIPR1, BAZ2B, RIBC2, KIAA1958, TTLL4, MNS1,
MED12, CCL25, GBE1, MAPK14, RND3, RBBP9, EIF3F, GRK3, KLHL24, DARS1, VTA1, TMEM89, FBXO31, CD248, TNFAIP3, NCR3, RPL37, YWHAE, DHTKD1, TLL1, RAB9A, NPTX1, OSBPL9, RABEP1, ANAPC7,
ASCL4, CCNG2, TBC1D20, NKD2, EGR2, DYNLL2, SNX17, RPS6KB1, PCNX4, ITGB6, THYN1, TOP2B, TSTD1, WDTC1, EVI2B, TMEM102, CYB5R3, ACOT9, CRTC3, ASIC1, ARIH1, PTEN, ANXA7, GCNT1, RPS6KA3,
DPF3, EID2, FCMR, ZDHHC9, FAR1, EPB41L1, CCND3, WT1, ARPC2, MCM3, ENTPD6, ZNF829, ACOD1, TUNAR, HINT1, SYNPO, EFCC1, SYTL3, ING1, SUN2, PPM1N, SMIM3, FEM1B, SNRPB2, KDM4B,
PHF7, CTSH, LRP12, DPH1, F8A3, VASP, CHRNA5, CD44, C14orf132, SLC39A4, RHOBTB1, HMGCS1, SEMA3B, ZNRF1, KCNK1, PWWP3A, FLNC, UBA7, RPS19, CHCHD6, CISH, FOXO3, VIL1, EIF3L, ARHGEF3,
RIN2, MGA, EXOSC6, PFAS, OAS3, LRCH3, SPNS3, LTB, MALSU1, RNF181, NBPF3, SAMD3

Set: GSE188570,GSE188571 5 V 2 DECITABINE HUMAN
Study: GSE188570, GSE188571
